# ZNF384 (DataSet_02_27)

Organism: Homo sapiens
Source: KnockTF
Method: differential expression after knockdown or knockout of a transcription factor or cofactor; direction is not given

Most changed genes, in the source's order (500):
LMAN1L, MOBP, UST, ACMSD, KCNJ5-AS1, ACTN3, SLC5A9, GLDC, PRKCH, IHO1, JCAD, FCAMR, ISM2, RHCG, THSD4, WWC1, FLJ40194, MCOLN3, LEP, LRRC49, KLRG2, EPS8, TRIM40, TBX15, UPK3B,
PLA2G2F, SHROOM3, NRXN3, GCNT3, HEG1, HIF3A, MPO, ARK2C, IGFBP3, DAO, LCN15, GSTM5, CNTN2, TNNT2, SLC6A20, BCAR4, CHST8, MAPK4, TMEM108, CLEC5A, LINC02389, RARRES1, CCDC141, KLHDC7A, CP,
NOVA1, DPP6, ZNF462, NPY1R, CX3CL1, KLK3, EYA4, AHR, NR5A2, NLGN4X, A2ML1, FAM135B, HTR1D, BCL11A, RSPH10B2, HLA-DMB, CELSR1, NCAM1, GGT6, ARHGEF10L, TNS3, ADA2, TEKT3, CHRFAM7A, PPP1R1B,
HTR2B, NLRP3, TMEM63C, PDE7B, DEFB124, CGB7, LAMA3, GPR152, CPVL, DNAH7, ITGB8, CHL1, ASPG, EFCAB5, ITGBL1, EDA2R, SGMS2, PSG6, FA2H, PSG11, SLC36A2, CACNA1E, ZBTB16, KIR3DX1, IL1B,
SLCO5A1, SERPINB5, DOCK5, ABCB11, DCX, IRGC, SLC5A10, GRIK3, SIPA1L2, CLEC17A, CPM, CCDC144BP, TNNI1, LGI3, NLRP12, ALOX15, PATJ, CR1, GRAMD1B, SLC25A2, MAGEA10, GPR32, MYOM3, GALNT9, SIRPB2,
TM6SF2, LOC100130950, LTF, FAM66B, MSLN, KANK4, CYP26B1, HSPA2, PRELP, PNMA8B, POU5F1P3, ADAMTS2, ZNF835, TSHZ2, CLLU1, SALL4, CUX2, UNC45B, MACROD2, IL1RAP, DBIL5P2, WNT6, TSPAN6, SFTPB, ANKK1,
KCND2, TMEM150C, TMEM132A, ARHGEF15, CCL22, ACSM2A, COL16A1, SOBP, KLF12, ENPP2, POTEC, PDE4B, PEG3, EMX2OS, APBB1IP, SPAM1, FRMPD2, AQP9, POU5F2, PTX4, ATP2C2, CPLX2, SLC8A3, C4BPA, LIX1,
CACNA1C, ADAMTS1, LRGUK, LRRC15, SH2D4B, FOXE1, GPR179, BEAN1, FADS6, SLC6A1, OR9A4, PRAP1, USHBP1, CDH6, ASB15, PPP1R1C, GRIA1, NWD1, ZNF471, CACNB2, ERC2, MDFI, TAGAP, PAK5, FCRL2,
CADPS, YAP1, ACSM2B, SMYD1, CAMK2B, PRODH, IRF5, VASH2, STAMBPL1, NR1I2, SLC5A12, AQP2, PRSS55, HS6ST3, PNMA2, CRX, CDH16, ANG, AP1M2, ESR1, KIF2B, PLEKHN1, HSD17B2, CCKBR, OTOF,
GRM4, RAX, GCM1, COLEC12, TGFBR2, GIMAP8, UMODL1, TRIML2, KCNB2, MOG, SPATA31J1, ZNF91, LCT, LY9, VRTN, PSCA, DENND2D, KCND3, OR1K1, PRR5L, OPRM1, TAS2R3, ENTREP2, GFPT2, NTRK2,
JAKMIP1, KSR2, C16orf54, ELN, PGA5, CMTM2, LILRB4, CBLIF, WFDC1, SULT1C4, CIMIP2B, ZNF683, TEDDM1, ADAP1, DSP, LIMS3, ENPP7, PAQR5, DUOXA1, CHST4, MCHR1, COL5A1, PDLIM3, SYCP3, RASGRF1,
SLC1A3, RPH3A, PDE6C, SLC26A8, SEMA5A, PCSK2, PALLD, WDR72, KRT1, KCNH6, ZC3H12D, KIRREL1, RFX6, MYT1L, GJB5, ARMCX4, LOC63930, CALD1, ATP1A2, OR4F15, CD96, HRH2, CPA4, SPEF1, NCF1C,
CYP4F3, LOC344967, FAS, FOXE3, DPYD, AJAP1, TRPV3, FAM50B, P2RY6, ESRRG, CAMK2D, SLC18A1, CDH1, NEDD9, KCNC1, HHLA1, L3MBTL4, PLPP3, AIM2, F2RL2, TMEM130, MUCL3, DCLK2, SLC23A1, SAMD12,
PXT1, ZNF648, CFAP65, OPALIN, CES1, LOC149950, PSG5, FER1L5, CCL14, ZBTB20, SLC4A9, RPGRIP1, EPHA10, EVPL, KIF6, LAMA1, GDF5, PHYHIPL, GDF3, SERPINB13, TRIM31, OSBPL1A, WNT4, LY6D, ENTHD1,
LOC153910, H3C1, ARSI, TBC1D30, CTRC, TTLL10, HLA-DRA, AKR1D1, NMUR2, LRRTM4, PCDH17, PLEKHG1, AANAT, ZNF365, DOCK1, MARVELD2, SVOPL, NRG2, CLEC3A, CTRB2, RBM44, CXCR2, BTBD6, LAMA2, OCLN,
ZIM2, CNN3, GASK1A, SLC28A1, MALL, SLC22A2, SPTBN5, ROR1, UBASH3B, RDH12, ADCY4, TEX12, PCDHA5, NIBAN3, FLJ21408, SLC25A47, OTOA, EFNB3, PLXDC1, TACC2, TNFRSF11A, GLT8D2, VCAN, POU2F3, CCT8L2,
ESPNP, GAS7, EPN3, KLF8, HOXA1, MMRN1, CYP1A2, SCN2B, AK5, AFF2, ACTC1, HAAO, SIGLEC7, ALCAM, CDH2, FPR2, FBXW10, CNTNAP2, NAALADL2, PLD5, CYP26C1, TMEM26, ZNF536, POU5F1P4, SALL3,
CTHRC1, ADORA3, F2, LAX1, HRH1, S1PR4, LILRB5, TBC1D3B, TMTC1, CSH1, C16orf89, FAM99A, MRGPRD, MACROH2A2, SYNE1, PDGFRA, TRPM8, PRDM14, CCDC27, ATP8B5P, MYADML, PROC, UACA, BATF, FAM107A,
TACSTD2, TSPAN12, RND3, FNTB, CCKAR, ST18, ANKRD1, GAP43, ASB18, SLC38A3, SHISA9, SH3RF2, LILRA6, EPHX3, C10orf67, ADAM22, PGAM2, NOD2, LRRN3, IYD, FGFR2, SDK2, RARRES2, APBA1, LRAT,
WFDC3, LILRB2, CARD14, SUSD4, COL8A1, BOC, VLDLR, KCNJ16, SLC34A2, FAM131B, PDPN, CAGE1, IL13, SPATA31G1, ZNF454, ZFP3, TNFSF15, PLCXD3, SULT1C2, ARHGEF33, PPIAL4C, DMKN, PLA2G2C, CABP1, SGSM1
